deferoxamine-4317
Homo sapiens, Harmonizome dataset CMAP Signatures of Differentially Expressed Genes for Small Molecules

Set type: small molecule perturbation
Association: gene-small molecule associations by differential expression of gene following small molecule perturbation
Measurement: gene expression by microarray

Increased expression (99):
- ABCC9 (ATP binding cassette subfamily C member 9)
- ACVR1B (activin A receptor type 1B)
- ADGRG1 (adhesion G protein-coupled receptor G1)
- AKT2 (AKT serine/threonine kinase 2)
- ANGPTL4 (angiopoietin like 4)
- ANKRD26 (ankyrin repeat domain 26)
- ARHGEF17 (Rho guanine nucleotide exchange factor 17)
- ATP13A3 (ATPase 13A3)
- BCL2L1 (BCL2 like 1)
- BHLHE40 (basic helix-loop-helix family member e40)
- BNIP3 (BCL2 interacting protein 3)
- C22orf46P (chromosome 22 open reading frame 46, pseudogene)
- CA5B (carbonic anhydrase 5B)
- CASP2 (caspase 2)
- CBL (Cbl proto-oncogene)
- CD52 (CD52 molecule)
- CD82 (CD82 molecule)
- CFH (complement factor H)
- CHAT (choline O-acetyltransferase)
- CHRNB2 (cholinergic receptor nicotinic beta 2 subunit)
- COL6A1 (collagen type VI alpha 1 chain)
- CPSF1 (cleavage and polyadenylation specific factor 1)
- CRKL (CRK like proto-oncogene, adaptor protein)
- DDIT4 (DNA damage inducible transcript 4)
- DHX34 (DExH-box helicase 34)
- DMBT1 (deleted in malignant brain tumors 1)
- DUSP1 (dual specificity phosphatase 1)
- EFNA3 (ephrin A3)
- ESS2 (ess-2 spliceosome associated protein)
- FABP3 (fatty acid binding protein 3)
- FBXO41 (F-box protein 41)
- FN1 (fibronectin 1)
- GLRA3 (glycine receptor alpha 3)
- GLYR1 (glyoxylate reductase 1 homolog)
- GNA13 (G protein subunit alpha 13)
- GNAO1 (G protein subunit alpha o1)
- GTPBP1 (GTP binding protein 1)
- HSF1 (heat shock transcription factor 1)
- HSPA6 (heat shock protein family A (Hsp70) member 6)
- IQSEC2 (IQ motif and Sec7 domain ArfGEF 2)
- ITGB4 (integrin subunit beta 4)
- JAK3 (Janus kinase 3)
- JUND (JunD proto-oncogene, AP-1 transcription factor subunit)
- KANSL3 (KAT8 regulatory NSL complex subunit 3)
- KITLG (KIT ligand)
- KMT2A (lysine methyltransferase 2A)
- LAT2 (linker for activation of T cells family member 2)
- LINC00652 (long independently transcribed non-coding RNA 652)
- LMAN1 (lectin, mannose binding 1)
- LOC100294391
- LOC157562
- LRCH4 (leucine rich repeats and calponin homology domain containing 4)
- LTB4R (leukotriene B4 receptor)
- MAPK7 (mitogen-activated protein kinase 7)
- MAPRE3 (microtubule associated protein RP/EB family member 3)
- MCL1 (MCL1 apoptosis regulator, BCL2 family member)
- MED16 (mediator complex subunit 16)
- MFN2 (mitofusin 2)
- MOBP (myelin associated oligodendrocyte basic protein)
- MYH2 (myosin heavy chain 2)
- NEBL (nebulette)
- NFKB2 (nuclear factor kappa B subunit 2)
- NMBR (neuromedin B receptor)
- NPTX2 (neuronal pentraxin 2)
- PAPOLG (poly(A) polymerase gamma)
- PAWR (pro-apoptotic WT1 regulator)
- PCDH9 (protocadherin 9)
- PFKFB4 (6-phosphofructo-2-kinase/fructose-2,6-biphosphatase 4)
- PIAS2 (protein inhibitor of activated STAT 2)
- PPFIA4 (PPFI scaffold protein A4)
- PRKCA (protein kinase C alpha)
- PTGDS (prostaglandin D2 synthase)
- PTGER3 (prostaglandin E receptor 3)
- PTPN11 (protein tyrosine phosphatase non-receptor type 11)
- PXN (paxillin)
- PYY (peptide YY)
- RAB35 (RAB35, member RAS oncogene family)
- RIMS3 (regulating synaptic membrane exocytosis 3)
- RXRB (retinoid X receptor beta)
- SARDH (sarcosine dehydrogenase)
- SCN1A (sodium voltage-gated channel alpha subunit 1)
- SIRPA (signal regulatory protein alpha)
- SLC17A2 (solute carrier family 17 member 2)
- SOX21 (SRY-box transcription factor 21)
- SOX30 (SRY-box transcription factor 30)
- SPINK5 (serine peptidase inhibitor Kazal type 5)
- SPPL2B (signal peptide peptidase like 2B)
- SRC (SRC proto-oncogene, non-receptor tyrosine kinase)
- SRPRA (SRP receptor subunit alpha)
- TACR1 (tachykinin receptor 1)
- TGFBR2 (transforming growth factor beta receptor 2)
- TNPO2 (transportin 2)
- TRIM25 (tripartite motif containing 25)
- TUBA3C (tubulin alpha 3c)
- UST (uronyl 2-sulfotransferase)
- VARS1 (valyl-tRNA synthetase 1)
- ZC3H7B (zinc finger CCCH-type containing 7B)
- ZFP36L2 (ZFP36 like 2 zinc finger CCCH-type)
- ZKSCAN8 (zinc finger with KRAB and SCAN domains 8)

Decreased expression (100):
NPDC1, ASPSCR1, LRRC61, CACNA2D2, FGL1, FAABTP, ATP6V1G2, ZNF219, ZNF264, TNFSF15, PLAAT4, ZBTB3, DGCR11, NACA4P, H4C3, MYOZ3, PTK6, ADGRB2, SLC9A7, ABHD8, PXMP4, GTPBP6, NME5, GTF2A1, BCL11B,
POM121L2, PLEKHG6, RAB3IL1, GTF2H3, WDR76, NDP, BAHCC1, PAIP2B, MTA2, PRSS53, FBRS, FLCN, IFT70A, STAG3L1, ECM1, RTL10, C1orf54, ZNF446, ACVR2B, SH2D2A, RAB3A, LOC257152, CLSPN, SLC5A5, DAPP1,
NKX3-2, PARP6, H2AC14, RNF125, MED18, STRA6, ODF2, CXCL3, POLR1G, ZNF552, PIN1P1, GNG4, XYLT2, LYL1, BET1L, DBF4B, CRY2, RUNX1-IT1, TEP1, DCAF4, ZNF652, ACADSB, RIN1, CINP, TRAF2,
CCT6B, TRAIP, VWA1, GPR3, GINS4, ZNF721, VASH2, USP20, RFWD3, NOL10, PREX2, ARL15, SUZ12P1, PRICKLE3, OVGP1, PDZK1, TRIM16, BEX1, FBXO2, C1orf105, TRPV6, ELOVL4, MMRN2, SMG1, ST6GALNAC2
